# CPC003 HA1E 24H-lovastatin-10.0

Organism: Homo sapiens
Source: Enrichr library LINCS L1000 Chem Pert
Set type: genes differentially expressed after treatment with a drug or compound
Resource: https://clue.io/

Up-regulated or higher (107):
SYTL2, ITGB3, HK1, ZNF783, COX7A2, HUNK, CRY2, EPHA3, DDB1, DNAJB2, APOE, ARHGAP33, ALG12, LSM14A, ADAP1, KCNMA1, CAPN1, NR2F6, PRAF2, DHRS12, TAF6, TAX1BP1, PGGHG, TAPBPL, APEH,
KHDRBS1, EPS8, ANAPC5, ALDOB, PNLIPRP2, ATP2B1, EIF5A, CEP76, FZD9, AFF1, KAZN, FERMT2, CTF1, DLEC1, ST3GAL6, DCAF6, RABEPK, COX7B, KCNJ5, NPHS2, EID1, IPPK, PRX, PHC1, IGHM,
MARS1, GABPB1, TCF12, PLEKHH3, PGAP6, PLA2G2E, GRM4, DHX9, CYP2E1, CUL4B, C2CD5, ANK1, INPP5D, TRIM13, NPAS1, ADAM28, ZNHIT6, CAPN10, ZNHIT3, EPOR, STK10, LBP, DTNA, CHIC2, CFAP68,
HSD17B11, ABI2, BAHCC1, NSUN5, ZNF492, TBC1D1, PMP22, FN1, ABHD2, BMP8A, ALOX5AP, DENR, BMP3, IFT81, NRXN3, ZNF329, HBB, NPBWR2, NRF1, SLC27A3, AGL, LOX, IGFALS, ZSCAN5A, GYS1,
CCNA2, ARPC2, ZNF79, PWP1, ZSWIM1, NPAS2, ATP6V0E1

Down-regulated or lower (106):
AASS, ABHD2, ACAT2, ADGRL4, AKT1, ANXA11, APC2, ARHGAP25, ARHGEF2, ARID5B, ARRB2, ASIC2, ATF7IP, BABAM2, BATF, BCLAF1, BGN, BMP15, BRD4, BZW1, C11orf71, C2, CALML4, CBFA2T2, CCDC59,
CCL18, CCND2, CD320, CD4, CDC42EP2, CDC7, CDC73, CDK19, CDKN2D, CENPC, CENPS, CETN2, CFLAR, CHD7, CHD8, CHRNA4, CHST3, CIB2, CLUL1, COQ8A, CPS1, CRHR1, CST8, CTAG2, CTBS,
CTNND1, CXCR3, DCK, DDO, DHRS7, DPP6, DR1, DRAM1, EIF2S2, EIF4E2, ETS2, ETV5, F11R, FAM13A, FKBP4, FNDC4, FOXF1, FUBP3, GATA3, GDF10, GDI2, GFRA2, GPR137, GRIK2, GRN,
GTSE1, H4C4, HADHA, HGF, HLA-B, HLA-DMA, KCTD5, LAMP5, LDAH, LPGAT1, NAXD, NCK2, NFATC4, NTRK2, PCLAF, PIGB, POP4, PPIL2, PRCP, PTPN1, RAI14, REX1BD, RGS2, SLC5A6, SMNDC1,
SPDL1, TMEM242, TSKU, UBE3B, URI1, XBP1
